CPC006 VCAP 6H-b675700.cdx-0.04
Homo sapiens, Enrichr library LINCS L1000 Chem Pert

Set type: genes differentially expressed after treatment with a drug or compound
Resource: https://clue.io/

Up-regulated or higher (223):
CDH3, SPACA9, PACC1, CROCC, ABCA1, SRPK3, APEH, C2CD5, MPC2, ADH5, TRIM13, DICER1, POP5, SLC29A1, SLC38A7, RBM15B, BTN3A3, BTF3P11, CD81, CTBP1, CLEC4M, GRTP1, RPA1, ITGB5, CYLD,
FAM168B, SMYD3, IL17RC, DCAF10, TOMM70, FUT6, SQLE, CALM3, ATP5MJ, MYLK, C6orf62, CRY2, PRX, CALCRL, CENPC, RGS5, AMZ2, TAF4, AKAP9, CLN3, MNAT1, SIKE1, CANT1, EZH1, MTHFD2,
VWA7, ALDOB, PLCE1, PHGDH, DNAH9, C11ORF48, P4HTM, HOMER2, CLEC16A, APOE, LOXL1, SLC25A13, CLOCK, RNMT, DDX18, ABAT, COX16, SLC27A3, SLC35E2A, FNBP1, RFPL2, SLC30A10, CAPRIN1, PLP1, COPZ2,
SOX11, MAGEB2, SLC38A6, NR0B2, PLOD2, COL8A2, HCG4B, FBXL12, PLS3, REX1BD, PLSCR4, DGCR11, ELAC2, GAPDH, CYP2J2, CRABP1, ERC2, HDC, CAPN11, ZNF586, ATG13, ERLIN1, RREB1, RIMS2, JUN,
SRGN, CTF1, FBL, CD40, STK25, NOP16, GRID2, MAIP1, ANKRD12, UBE3B, CACNA1I, SPN, CDHR1, CCL25, RITA1, DMD, STXBP2, TMEM258, SLC3A2, ENDOU, PLXNB1, MCOLN1, HADHA, NQO2, CNTN1,
SPPL2B, CEP76, DYNLT1, SLC22A1, SNAPC3, CACNG5, RPL31, AKAP8L, SYNGR3, CALU, KXD1, CSPG5, REG1CP, C5, EP300, EPOR, SPINK2, ANK2, PTK2B, KANSL2, HNRNPH2, SERPINB13, EN1, FOXJ2, HNF4G,
CPNE3, CASKIN2, ARID5A, CBLL1, EML3, EDA2R, DGKG, IMPG1, SSTR3, ARHGAP33, HSP90B1, BSPRY, DAP, ERBIN, RNASEH2A, CCR3, ANP32A, BCL2L14, ATXN10, PLSCR2, DBH, AURKA, TJAP1, NPEPL1, COL1A1,
CYP2W1, DUX1, POLR3F, PODXL, CNMD, ADAM10, NREP, CPA4, NALF2, CEP72, MELK, RFX1, DERA, CRTC3, ARHGAP35, PKP3, PLVAP, HFE, PPARG, RFC2, JPT2, HSPH1, ZC3H7B, COPS7A, DVL1,
AMT, PAN2, IGHM, INSL4, MVB12B, ADRA2A, AASS, SOD2, ANKRA2, CYP46A1, BAG4, PLXNA1, RPL18, SRC, SMC1A, RRP8, AQP1, SMNDC1, PKLR, ERGIC3, ASRGL1, PLXDC1, KLHL21

Down-regulated or lower (108):
- ABR (ABR activator of RhoGEF and GTPase)
- ACOX1 (acyl-CoA oxidase 1)
- ACSBG1 (acyl-CoA synthetase bubblegum family member 1)
- ACSL5 (acyl-CoA synthetase long chain family member 5)
- ADAR (adenosine deaminase RNA specific)
- ADCY9 (adenylate cyclase 9)
- ADD3 (adducin 3)
- ADK (adenosine kinase)
- ADRA1A (adrenoceptor alpha 1A)
- AGPAT1 (1-acylglycerol-3-phosphate O-acyltransferase 1)
- ALDH1B1 (aldehyde dehydrogenase 1 family member B1)
- ALDH6A1 (aldehyde dehydrogenase 6 family member A1)
- ALDH7A1 (aldehyde dehydrogenase 7 family member A1)
- ALDH9A1 (aldehyde dehydrogenase 9 family member A1)
- ALDOA (aldolase, fructose-bisphosphate A)
- ANK2 (ankyrin 2)
- APOE (apolipoprotein E)
- ARHGAP33 (Rho GTPase activating protein 33)
- ARHGDIA (Rho GDP dissociation inhibitor alpha)
- ARL4A (ARF like GTPase 4A)
- ARL6IP4 (ARF like GTPase 6 interacting protein 4)
- ATF4 (activating transcription factor 4)
- ATIC (5-aminoimidazole-4-carboxamide ribonucleotide formyltransferase/IMP cyclohydrolase)
- AURKA (aurora kinase A)
- B4GALT7 (beta-1,4-galactosyltransferase 7)
- BAG3 (BAG cochaperone 3)
- BCAR3 (BCAR3 adaptor protein, NSP family member)
- BCAT1 (branched chain amino acid transaminase 1)
- BCL6 (BCL6 transcription repressor)
- BCL7A (BAF chromatin remodeling complex subunit BCL7A)
- BHMT2 (betaine--homocysteine S-methyltransferase 2)
- BLNK (B cell linker)
- BRD3 (bromodomain containing 3)
- CBFB (core-binding factor subunit beta)
- CCDC33 (coiled-coil domain containing 33)
- CCDC40 (coiled-coil domain 40 molecular ruler complex subunit)
- CCL18 (C-C motif chemokine ligand 18)
- CCNC (cyclin C)
- CDK2 (cyclin dependent kinase 2)
- CHN2 (chimerin 2)
- CLEC1B (C-type lectin domain family 1 member B)
- CLINT1 (clathrin interactor 1)
- CMA1 (chymase 1)
- COPB2 (coat protein complex I subunit beta 2)
- COX7A2 (cytochrome c oxidase subunit 7A2)
- COX7B (cytochrome c oxidase subunit 7B)
- CPSF7 (cleavage and polyadenylation specific factor 7)
- CTSE (cathepsin E)
- CTTN (cortactin)
- CUL3 (cullin 3)
- CYFIP2 (cytoplasmic FMR1 interacting protein 2)
- CYTH1 (cytohesin 1)
- DCP1A (decapping mRNA 1A)
- DCPS (decapping enzyme, scavenger)
- DENND3 (DENN domain containing 3)
- DGCR6L (DiGeorge syndrome critical region gene 6 like)
- DPT (dermatopontin)
- DUSP7 (dual specificity phosphatase 7)
- EIF5A (eukaryotic translation initiation factor 5A)
- ELAVL2 (ELAV like RNA binding protein 2)
- ENC1 (ectodermal-neural cortex 1)
- ETHE1 (ETHE1 persulfide dioxygenase)
- FBN2 (fibrillin 2)
- FBXO11 (F-box protein 11)
- FERMT2 (FERM domain containing kindlin 2)
- FN3K (fructosamine 3 kinase)
- FRMPD1 (FERM and PDZ domain containing 1)
- G6PC2 (glucose-6-phosphatase catalytic subunit 2)
- GFPT1 (glutamine--fructose-6-phosphate transaminase 1)
- GGTLC1 (gamma-glutamyltransferase light chain 1)
- GNAI3 (G protein subunit alpha i3)
- GNG5 (G protein subunit gamma 5)
- GPR135 (G protein-coupled receptor 135)
- GPR161 (G protein-coupled receptor 161)
- GUSBP11 (GUSB pseudogene 11)
- HBB (hemoglobin subunit beta)
- HFE (homeostatic iron regulator)
- HLA-DMA (major histocompatibility complex, class II, DM alpha)
- HNRNPF (heterogeneous nuclear ribonucleoprotein F)
- HTR5A (5-hydroxytryptamine receptor 5A)
- IDUA (alpha-L-iduronidase)
- IRF5 (interferon regulatory factor 5)
- ITIH3 (inter-alpha-trypsin inhibitor heavy chain 3)
- KARS1 (lysyl-tRNA synthetase 1)
- KCNJ13 (potassium inwardly rectifying channel subfamily J member 13)
- LINC00115 (long independently transcribed non-coding RNA 115)
- LINC00574 (long independently transcribed non-coding RNA 574)
- LINC01565 (long independently transcribed non-coding RNA 1565)
- MIR9-1HG (MIR9-1 host gene)
- MSH6 (mutS homolog 6)
- NAV2 (neuron navigator 2)
- NUP210 (nucleoporin 210)
- PCM1 (pericentriolar material 1)
- PLD1 (phospholipase D1)
- PLEKHH3 (pleckstrin homology, MyTH4 and FERM domain containing H3)
- PLK1 (polo like kinase 1)
- PROS1 (protein S)
- PTPN21 (protein tyrosine phosphatase non-receptor type 21)
- RAP2A (RAP2A, member of RAS oncogene family)
- RECK (reversion inducing cysteine rich protein with kazal motifs)
- SEC61A2 (SEC61 translocon subunit alpha 2)
- SNTB2 (syntrophin beta 2)
- SPAG7 (sperm associated antigen 7)
- STXBP1 (syntaxin binding protein 1)
- TP53BP1 (tumor protein p53 binding protein 1)
- TRAPPC6A (trafficking protein particle complex subunit 6A)
- TUBB6 (tubulin beta 6 class V)
- YRDC (yrdC N6-threonylcarbamoyltransferase domain containing)
